Gene list: NMI
Species: Homo sapiens
Database: Harmonizome dataset CM4AI KOLF21J CRISPRi Gene Perturbation Atlas
Description: N-myc (and STAT) interactor. NMYC interactor (NMI) encodes a protein that interacts with NMYC and CMYC (two members of the oncogene Myc family), and other transcription factors containing a Zip, HLH, or HLH-Zip motif. The NMI protein also interacts with all STATs except STAT2 and augments STAT-mediated transcription in response to cytokines IL2 and IFN-gamma. The NMI mRNA has low expression levels in all human fetal and adult tissues tested except brain and has high expression in cancer cell line-myeloid leukemias. [provided by RefSeq, Jul 2008] (NCBI Entrez Gene Database, 9111)
Set type: gene perturbation
Association: gene-gene perturbation associations by differential expression of gene A following perturbation of gene B
Measurement: gene expression by RNA-seq

Increased expression (191):
MAGEC3 GPR21 BATF CEP295NL DMRTC1B CD300A KCNJ9 HBA1 GJB3 WT1 SLC25A41 MILR1 TMEM244 SLC35G6 CYP2E1 FUCA1 FBXL8 SCGN SPINT3 ANKRD34C CD3E BTBD16 DEFB105A GPAT2 HIC1
TNFSF4 TPPP CSNK2A3 RPEL1 SP6 CPLX3 ATOH7 HBM OR5V1 PNOC DEFB124 BIRC3 CHRNG CARD16 PDE6H FGFBP2 TAS1R1 ZAR1L GPR85 ROPN1 OR52E5 PLCZ1 KRT80 ELOVL3 RIPK4
MT4 CALHM5 CIROP CFAP91 PPDPFL IHO1 MYMK PTH BLNK SELPLG SLC6A18 TMEM212 CFHR4 SLCO1B3 PLVAP OR5H1 PCDHA2 PRB2 PTPRH CLDN9 DSG1 IL5 C1QTNF9 PRR18 CDKN2C
RGS21 RPSA2 IGLL1 SLC6A17 SLC32A1 LHFPL2 CRYBB3 VNN2 GJB6 ARR3 KCNF1 ADORA3 CLDN34 C10orf105 FBXO39 CGB7 TLR10 TTC9B PNLIP SIGLEC11 TBX1 KLK7 FBXO40 LRTM3 SERPINB5
TEKT2 MEIS2 OR52K1 IFNL4 PREB TBPL2 PLEKHS1 TCF21 NUTM2D NUTM2B PSORS1C1 PRAP1 ADGRF5 SLITRK1 HHIPL2 APOL3 DUOXA1 LRRC38 CLCNKA GPR179 TGM1 IL17B ACKR1 CCDC70 AGR3
SYCE1 CFH LY6G6C OR1B1 TEX53 NUDT18 PCDHGB1 PABPC1L2A CTAGE9 XRCC2 CNTNAP1 SRCAP MCUR1 PRDM5 MYBBP1A STAT4 SSC5D SOAT1 TRIM24 PEX19 ADCY9 GGT5 SPMIP11 CATSPERT LMOD2
NUS1 DCHS1 CRNKL1 TRIM61 FNBP1L MEPE NUP210 EBF2 EFHC2 SLC16A13 YPEL2 NANS CPS1 PSIP1 MTREX PCDHB3 CENPW NAA80 C4orf36 NCAPD2 PYROXD2 SLC25A12 DUSP28 VRTN NFKBIB
PKD1 CACNG6 DOK3 UBE2QL1 STRC UNC93A FXYD1 PPARD ZNF14 GPR75-ASB3 MTHFD1L ZNF22 LYL1 IFTAP RPL22L1 SLC24A5

Decreased expression (87):
- OR52N2 (olfactory receptor family 52 subfamily N member 2)
- SCT (secretin)
- MPZL2 (myelin protein zero like 2)
- STX5 (syntaxin 5)
- IGF1 (insulin like growth factor 1)
- LAT (linker for activation of T cells)
- AOX1 (aldehyde oxidase 1)
- SLC15A1 (solute carrier family 15 member 1)
- ZNF35 (zinc finger protein 35)
- SIM2 (SIM bHLH transcription factor 2)
- FAM216B (family with sequence similarity 216 member B)
- ABCG8 (ATP binding cassette subfamily G member 8)
- LKAAEAR1 (LKAAEAR motif containing 1)
- GDF7 (growth differentiation factor 7)
- TLR2 (toll like receptor 2)
- SNTN (sentan, cilia apical structure protein)
- CMTM2 (CKLF like MARVEL transmembrane domain containing 2)
- ZFAND1 (zinc finger AN1-type containing 1)
- PXT1 (peroxisomal testis enriched protein 1)
- EPX (eosinophil peroxidase)
- F5 (coagulation factor V)
- EDN1 (endothelin 1)
- BTNL2 (butyrophilin like 2)
- BTNL8 (butyrophilin like 8)
- TTLL13 (tubulin tyrosine ligase like 13)
- DRC1 (dynein regulatory complex subunit 1)
- FKBP1C (FKBP prolyl isomerase family member 1C)
- P2RY8 (P2Y receptor family member 8)
- ELAVL4 (ELAV like RNA binding protein 4)
- FAM124A (family with sequence similarity 124 member A)
- OAS3 (2'-5'-oligoadenylate synthetase 3)
- TTLL8 (tubulin tyrosine ligase like 8)
- TMEM82 (transmembrane protein 82)
- VWA3B (von Willebrand factor A domain containing 3B)
- SIM1 (SIM bHLH transcription factor 1)
- MYZAP (myocardial zonula adherens protein)
- RASD1 (ras related dexamethasone induced 1)
- PDE11A (phosphodiesterase 11A)
- OAF (out at first homolog)
- GINS1 (GINS complex subunit 1)
- DYNLT5 (dynein light chain Tctex-type family member 5)
- BAP1 (BRCA1 associated deubiquitinase 1)
- ABCD3 (ATP binding cassette subfamily D member 3)
- LRRC75A (leucine rich repeat containing 75A)
- GRAMD1C (GRAM domain containing 1C)
- SH2D5 (SH2 domain containing 5)
- ZC3H11A (zinc finger CCCH-type containing 11A)
- SLC35B3 (solute carrier family 35 member B3)
- COMT (catechol-O-methyltransferase)
- ATP6V0E2 (ATPase H+ transporting V0 subunit e2)
- DNAH5 (dynein axonemal heavy chain 5)
- C14orf93 (chromosome 14 open reading frame 93)
- ADAT3 (adenosine deaminase tRNA specific 3)
- GBX1 (gastrulation brain homeobox 1)
- RBM43 (RNA binding motif protein 43)
- SIPA1L3 (signal induced proliferation associated 1 like 3)
- CAP2 (cyclase associated actin cytoskeleton regulatory protein 2)
- DYNC1I1 (dynein cytoplasmic 1 intermediate chain 1)
- WDR11 (WD repeat domain 11)
- C1QTNF1 (C1q and TNF related 1)
- FDXACB1 (ferredoxin-fold anticodon binding domain containing 1)
- KLK6 (kallikrein related peptidase 6)
- ACTR3C (actin related protein 3C)
- ECE2 (endothelin converting enzyme 2)
- BICDL1 (BICD family like cargo adaptor 1)
- FBXO3 (F-box protein 3)
- DNM2 (dynamin 2)
- PDCD10 (programmed cell death 10)
- CANT1 (calcium activated nucleotidase 1)
- GKAP1 (G kinase anchoring protein 1)
- MTRF1 (mitochondrial translation release factor 1)
- RNASE1 (ribonuclease A family member 1, pancreatic)
- ZNF276 (zinc finger protein 276)
- PSMB5 (proteasome 20S subunit beta 5)
- CCNA2 (cyclin A2)
- SEC23B (SEC23 homolog B, COPII component)
- NHLRC3 (NHL repeat containing 3)
- MAPK8IP2 (mitogen-activated protein kinase 8 interacting protein 2)
- FARS2 (phenylalanyl-tRNA synthetase 2, mitochondrial)
- RAB39A (RAB39A, member RAS oncogene family)
- RBM46 (RNA binding motif protein 46)
- COX7A2L (cytochrome c oxidase subunit 7A2 like)
- RFC5 (replication factor C subunit 5)
- CLN3 (CLN3 lysosomal/endosomal transmembrane protein, battenin)
- TNFRSF19 (TNF receptor superfamily member 19)
- SCARF1 (scavenger receptor class F member 1)
- DCLK3 (doublecortin like kinase 3)
